# Genes Down-Regulated In CAG Length-Dependent Proteins In 6 Mon Mouse Striatum PMID26900923

Organism: Mus musculus
Source: Enrichr library HDSigDB Mouse 2021
Set type: gene signatures collected for Huntington's disease research
Resource: https://www.hdinhd.org/

Genes (558):
Zbtb7a, Mon1b, Cyld, Ireb2, Lingo3, Nfyc, Ubxn6, Stk32c, Sptb, Phyhip, Bsn, Dnpep, Nudt18, Taok1, Dnttip1, Cutc, Ptprf, Neto1, Pde10a, Tmem132b, Cacnb3, Spred2, Rab6b, Bola1, Ddc,
Prr7, Gprin3, Slc30a3, Wfs1, Rem2, Me3, Acvr1c, Lrrc7, Grm4, Hpca, Nrxn2, Psd, Nectin3, Tiam2, Map1lc3a, Kcnj4, Grin2a, Akap9, Rgs9, Alcam, Inf2, Dmtn, Trank1, Sorcs1, Dok6,
Erlin1, Rasal2, Ppfia3, Sorbs2, Ckb, Cnr1, Gsk3b, Mta2, Ppp3ca, Spon1, Nexn, Nlgn1, Lpcat4, Th, Dgkb, Ppp1r12c, Lzts1, Ppp1r1b, Gch1, Phactr1, Camkk1, Trim9, Tpd52l2, Fdps, Bcr,
Cnst, Clint1, Sec14l1, Chrm4, Dtymk, Gnb5, Sacs, Ppp2r2a, Cracdl, Asic4, Pla2g7, Clu, Fcho1, Inpp5j, Cnksr2, Dusp19, Qrich1, Rnf126, Rab3ip, Lactb, Kyat3, Calb1, Svil, Il33, Gnal,
Cx3cl1, Bcs1l, Sh3rf2, Cntn4, Lzts3, Pde7b, Cyp2s1, Osbp2, Alkbh7, Pars2, Ncdn, Srr, Baiap2, Syngap1, Nlrx1, Trim46, Flrt3, Gria3, Phf14, Arpp19, Hyou1, Jph3, Kcnh1, Abi2, Prpf40a,
Scn4b, Txndc12, Rps6ka5, Impdh1, Dusp12, Camkv, Trafd1, Cacng3, Phrf1, Necab2, Camk1d, Tyro3, Git1, Dgki, Shank3, Dnaja2, Akt2, Dgkh, Sema7a, Ntng2, Mlf2, Bbs2, Camk2b, Erc2, Pde2a,
Dglucy, Ppp1r1a, Sowaha, Actr3, Sfxn3, Dnajc19, Adgrb2, Dock4, Pitpnm3, Arhgef2, Rph3a, Cyfip2, Prkcb, Nlgn3, Dctpp1, Atp2a2, Ogt, Akap8l, Nrg2, Cntnap3, Tex10, Ttc8, Icam5, Ankrd34a, Sipa1l3,
Dlgap3, Myt1l, Sh3glb2, Sgta, Camk4, Sorbs1, Tesc, Grm5, Lrrtm4, Cgnl1, Dlg4, Timcc, Dguok, Yrdc, Lmo7, Arpc1a, Dnajc9, Cdh9, Rasd2, Eno3, Pcdhgb6, Smpd3, Hmbs, Kctd1, Fbxl16,
Ndufaf6, Map3k10, Usp15, Grm1, Fscn1, Cap2, Nfat5, Atp2b1, Por, Arhgap33, Krit1, Snrnp27, Actn2, Cacng4, Dab2ip, Cap1, Cacnb1, Pdxk, Osbpl3, Hmg20a, Iqsec2, Penk, Actr3b, Myo5a, Psd3,
Jph4, Dnajc10, Arc, Fkbp5, Lrp4, Rnf34, Ppp2r2c, Lrfn5, Abi1, Pdpk1, Ubqln4, Ntm, Stk32a, Pcdh1, Cyp46a1, Trerf1, Ppp2r2d, Lrtm2, Bccip, Stk26, Ap1ar, Ankrd63, Celf1, Cit, Synpo,
Rapgef2, Gpcpd1, Slmap, Ephx1, Afg2a, Vps50, Ankrd27, Camkk2, Gpd1, Fbxl15, Pde4a, Ppp1r16b, Mto1, Agpat1, Pgam2, Hmgcl, Garem1, Chn1, Prkch, Arhgap32, Frmpd4, Ace, Sh3bgrl3, Adcy5, Them6,
Sema4a, Adgrb1, Hint2, Spata2l, Ogdh, Wars2, Adgrl3, Nab2, Pacsin1, Nucks1, Ccdc97, Nptn, Tbc1d4, Ubxn2b, P4ha1, Farp2, Rps6ka4, Dab1, Susd2, Olfm1, Lancl1, Srgap1, Me2, Grm2, Pitpnm2,
Ndufb3, Hmgcs1, Thbs4, Grik5, Gsk3a, Nt5e, Agfg2, Calcoco1, Hecw2, Celsr2, Map3k5, Bag4, Cdk19, Sv2b, Kcnt1, Shisa7, Itpa, Ptprs, Dnajc8, Opa1, Ptpn5, Cacnb2, Gpm6b, Cryab, Kctd16,
Kcnj2, Homer1, Gpc1, Brinp1, Cpne5, Agap2, Foxp1, Cbr3, Ttc9, Nav1, Tenm4, Cacna1e, Ano3, Rims1, Prkce, Jund, Gldc, Slc8a3, Gle1, Drd2, Pdp1, Sephs2, Acap2, Ppp1r9a, Pdia6,
Mink1, Itpka, Snap25, Cdh4, Jag1, Pld3, Lrrc4c, Bcl11b, Npl, Itgb1bp1, Sh3bp1, Nptxr, Rin1, Zfyve28, Rgs12, Selenom, Cttnbp2, Blvrb, Zfp957, Rgs20, Irf2bpl, Klhl2, Nav3, Fam163b, Ryr3,
Tbc1d8, Rgs8, Ajm1, Nit2, Dgkz, Rap1gap, Tab3, Guf1, Strip2, Kit, Arpp21, Dock3, Braf, Bag5, Rgs7bp, Tmem132a, Dnajb1, Thsd7a, Ercc3, Shisa9, Senp3, Acy1, Sez6, Syt2, Cdk17,
Lmtk3, Atpaf1, Cacna2d3, Pltp, Sbno1, Gas7, Tmod1, Grik2, Nrn1, Eepd1, Vcam1, Coro2b, Ppp4c, Htra1, Arhgap20, Cbr4, Mbd2, Naxd, Csmd1, Pdzd2, Ddx19b, Ppp2r1a, Rhbdf1, Rcn1, Map6d1,
Wipf3, Fgfr1op2, Ppp3r1, Atp2b2, Camk1g, Capza2, Itpr1, Ntrk3, Gfra1, Plxna2, Atxn1, Sh2d5, Rgs14, Ncor1, Camk2n1, Sik3, Cry2, Fn3k, Arg2, Kif17, Tlnrd1, Sptbn2, Ilrun, Elmod1, Eif3k,
Nmnat3, Kcnip2, Uggt1, Ampd2, Ngef, Klhdc7a, Carmil2, Foxg1, Acyp1, Ppp1r14c, Neto2, Ipo13, Spock3, C2cd2l, Ccm2, Rasgrp2, Ptk2, Opcml, Fam131b, Tns2, Rabgef1, Sh3rf1, Cox6b1, Sorcs3, Mast3,
Ppp2ca, Sec14l2, Acly, Olfm2, Ppp1r9b, Dbi, Adora2a, Ptprr, Erf, Dlg2, Ptcd1, Lrrtm3, Htt, Plcb1, Epha4, Gsr, Sec14l3, Sytl5, Strn, Ptk2b, Cdkl5, Iqgap2, Ubtf, Dlgap2, Hivep2,
Sorcs2, Nat14, Nhsl2, Mcam, Dclk1, Gsg1l, Il1rapl1, Ppp4r4, Cox5a, Apoe, Osbpl8, Scaf1, Kcnab1, Plekha5, Agap3, Atp9b, Pacs1, Coch, Adgrb3, Prrt3, Ppp1ca, Yod1, Necab1, Smap2, Frrs1l,
Anks1b, Ccdc85c, Grid1, Ndufb5, Ptdss2, Ptpre, Hnrnpab, Actn1, Ppp2r2b, Lrrc10b, Kcnd2, Tdrp, Pde1c, Mmp17, Pde1b, Rims3, Deptor, Doc2a, Chat, Kcnb1, Srm, Myo18a, Dbn1, Gls, Ablim2,
Ddi2, Crocc, Ret, Prdx5, Acat2, Xdh, Bsg, Plxnd1

Study: PMID:26900923
